Organism: Homo sapiens
Source: CM4AI KOLF21J CRISPRi Gene Perturbation Atlas, Harmonizome

Up-regulated genes (205):
ARMH2, SIGLEC1, SCN10A, SPATA22, STAP1, DLG4, SP6, CRMP1, ABRA, PAX9, DHX16, GSDMC, SCN2B, SLC12A3, ITFG2, PSCA, XKR3, DYNAP, ZBTB49, AIP, TSN, APH1A, CDSN, UMOD, MYH6,
RBBP8NL, TMPRSS6, RAB41, COL4A3, MRPS26, PPP1R16A, IRF5, DMRT2, GOLGA8T, EDDM3A, SFTA2, MS4A4E, TMEM201, FOLR3, FSTL4, OR6F1, TMEM52B, BAHCC1, H2BC3, SOX7, PTGS2, EPN1, TMEM132D, GPR4, EOMES,
SGCA, FRZB, HRG, WNT8A, DMRT1, SPATS2, SIK2, OR10A4, CCDC70, UACA, ANKRD55, SLC2A5, TNFSF4, WDR41, SPAAR, PRELP, DIPK1B, LENEP, HSPB9, MORC1, TAC1, CLDN34, KLK12, LRRC25, ERVK3-1,
OR52N5, OR10AG1, CARTPT, NDUFA2, PTK6, ASB15, PODN, PAX3, PRLHR, ZIM2, MIEF2, PRDM16, LAS1L, CIMIP2A, SREBF2, KNOP1, TMEM235, SERPINB12, OGFOD1, FIGN, ST8SIA6, FOXD1, CELA3B, YME1L1, B3GLCT,
TESPA1, RUSC2, RAD51, SUPT5H, ARMC12, EPB42, BEND5, LRRN4, PHF6, CCDC78, STX11, FYB1, SMCO1, PGRMC1, PATE4, CIMIP6, LRRC32, RBBP7, GATA1, MYOZ2, ADAMDEC1, ESPNL, CLXN, JOSD1, RAB44,
RD3, OR2A2, TMEM200B, ADGB, TRADD, CFAP97D2, SPP2, LGR6, STON1, C6orf58, NWD2, MS4A4A, ABCC12, ITPKA, CCDC34, BIRC7, LPAR4, HPDL, CFHR3, SPDYE4, FAM240A, SOX1, TIMELESS, LTBP1, GATA4,
RAET1E, SERPINB3, GARIN1B, CFAP65, BRCA1, CD5, CTBP1, LRTM2, PIP4K2A, COPS7A, HDGFL3, TATDN2, ALG5, FAM216B, CNGB1, PNMA5, PGD, CSF2, SMPX, CIMIP3, MTR, MVK, CBLN2, CDC20B, PPP1R2B,
TAL2, PKP1, CIBAR2, STMND1, CLEC2B, OOSP1, C9, CHAF1B, CELA2A, MYL10, CHST9, EVX2, HELT, H3C3, SPSB3, CMPK2, FBXO5, HAAO, SLC22A10, TOPAZ1, PRDM12, CLEC5A, HAND1, IL36G, OR4E2,
FAT3, ATG16L1, DAZAP1, SEMA4D, TIMM13

Silenced gene: PAN3
